Organism: Homo sapiens
Source: Enrichr library LINCS L1000 Chem Pert Consensus Sigs
Set type: genes differentially expressed after treatment with a drug or compound
Resource: https://maayanlab.cloud/sigcom-lincs/#/Download

Up-regulated or higher (246):
AADAC, ABCB4, ABCC2, ABL1, ABLIM1, ABLIM3, ACP6, AKR1B10, AKR1C1, AKR1C3, ALB, ALDH1A1, ALDH3A1, ALDH3B2, AMPD2, ANXA10, ANXA5, APOA2, APOB, APOC3, APOH, AQP1, AQP9, ASGR2, ASPN,
ATF5, BAAT, BAIAP2, BGN, BUD23, C4BPA, CAD, CCDC170, CCL17, CCNA2, CCNB1, CCND1, CD14, CD200, CD209, CD248, CD320, CD34, CD93, CDA, CDC20, CDCA3, CEACAM6, CFI, CHD1L,
CHD8, CHERP, CHI3L1, COL15A1, COL4A2, COL5A1, COL6A2, COLEC12, CPB2, CRCT1, CRIP2, CSF1R, CST3, CTSE, CYP2C8, CYP2C9, CYP3A4, DCXR, DDX56, DHRS9, DIO1, DKC1, DKK1, DUSP4, ECM1,
EHBP1, EIF4G1, EMILIN1, EMP3, ENAH, ENTPD1, EPHX1, ESR1, EVL, EXOSC4, F12, F5, FASN, FBP1, FGA, FGB, FGG, FKBP11, FLNA, FMO3, FMO5, FMOD, FOSL1, FOXA2, GAL,
GC, GLUL, GOLM1, GPX2, GRWD1, GUCY1A1, HABP2, HIP1R, HLA-DRB1, HMGCS2, HNRNPH1, HPX, HSPG2, IGFBP4, IL1R2, IL1RN, INHBB, ITIH1, ITIH2, JADE2, KCNN4, KCTD12, KEAP1, KIF20A, KLK12,
KLK13, KLK5, KRT6A, KRT6B, KYNU, LAD1, LAMC1, LBP, LGALS4, LIPF, LRIG1, LRRFIP1, LSM5, MAGEA12, MAGEA3, MAGEA6, MAOA, MARCKS, METRN, MMP11, MMP12, MRPS16, MSX1, MUC5AC, MYRF,
NLE1, NOP16, NOP2, NOTCH3, NRP1, OLFML2B, OPHN1, ORM1, OTUB1, P4HTM, PALMD, PCK1, PCSK5, PER2, PFKL, PGC, PI3, PITX1, PLK1, PLVAP, PMEPA1, PON3, PPAN, PPP1R10, PRPF6,
PRR11, PRR5, PRR7, PTPRZ1, RAB35, RAB5C, RAMP1, RBMS1, REG3A, RGCC, RHOC, RHOH, RNASE1, RPL10, RRP12, RTN1, S100A7, S100A8, S100A9, SDF4, SERPINA1, SERPINA4, SERPINC1, SERPING1, SETBP1,
SFRP1, SFTPB, SLA, SLC16A1, SLC19A1, SLC27A3, SLC5A6, SLC7A7, SLCO4A1, SLPI, SLURP1, SMAGP, SPINK1, SPRR1A, SPRR1B, SPRR3, TAGLN2, TCN1, TDO2, TESC, TFF1, TGFBI, TIMP3, TLE1, TLR4,
TM4SF4, TM4SF5, TNFRSF12A, TP53, TPPP3, TSKU, TSPAN4, TTLL4, TTR, TUBB2A, TWIST1, UGT2B15, UGT2B28, VPS72, VSIG4, VTN, VWF, YWHAE, ZBTB20, ZEB1, ZFP36L2

Down-regulated or lower (247):
BCAT1, SMAD7, CCPG1, WFDC2, RORA, CRYAB, STOM, WT1, TUFT1, P3H2, DEPTOR, TFRC, FHOD3, UCP2, LRRN3, GZMK, NR4A1, PCP4, ALAD, GREB1, SLC1A1, SLC14A1, VCAM1, XYLT1, GNPTAB,
TSPAN6, ERLIN2, SNAP23, MSMB, SLC27A6, CDKN1A, SLC25A4, CENPU, YPEL5, HAPLN1, GOLGA7, CCL5, GRAMD2B, IL2RG, CXCL2, PRKAR2B, KLHL21, BHLHE41, CD177, AOC1, ENOPH1, UBE2N, WIPI1, CTH, LXN,
CCN2, TSPAN12, ASNS, MYO5A, SERINC1, ARMCX2, SMPDL3A, DNAJB9, LGALS8, SORL1, SERPINI1, NR4A2, DLD, OPTN, ST6GALNAC5, ZFAND1, IDO1, GULP1, KRT15, ATP6V1C1, GPD1L, TSPAN13, RAB40B, BTG2, ING2,
TOR1A, PLS1, TUBB4A, DIXDC1, RIDA, GGH, GABARAPL1, SC5D, SCNN1A, IDH3A, OLFM1, PAQR3, SLC35A3, CCNG1, MPZL1, NAMPT, CXCL9, CLIC5, CTSW, CPB1, HOXD1, TMEM183A, MAP1LC3B, SGCE, ZNF277,
CORO2A, PRKCI, ATP6V1G1, RECK, BST2, EPB41L2, CNOT8, HECA, RHOBTB3, TRIM22, PRPF4, ITFG1, BCL2L2, CLU, NPC1, STIMATE, USP1, MET, TRAPPC2, VTCN1, TM2D1, COCH, CXCL8, ARL1, SLC38A1,
PTK2, UXS1, SLC31A1, GCH1, S100A13, CITED2, LCN2, VLDLR, SH3BGR, MAP9, CCNE2, RGS13, VAMP1, BEX4, DLK1, AKR1B1, CYP4B1, POLR2K, STK3, PARM1, G0S2, LBH, EGR3, OXR1, PTGDS,
PEG10, CFB, HBB, RCAN1, PNMA8A, KLK2, CDK6, CXCL13, EPB41L3, NCK2, ZNF185, TBC1D9, VWA5A, ACTR2, HAUS3, DOK5, ARMCX1, L1CAM, CD69, HSPB8, QPCT, FYB1, CMAS, MMP10, MATN2,
KLK3, NMU, AGTPBP1, COL11A1, NFIL3, ZFPM2, CREM, PDP1, ATP8A1, NR1D2, RTN2, LDHB, PSPH, RPRD1A, ATF3, BNIP3, IL32, TSPAN31, CYP51A1, DHRS2, RNF144A, LAMP5, PCLO, HDGFL3, TRAM1,
SGK1, WASF1, ADD3, SOD2, CDH6, TNFAIP3, MTHFD2, CYB5R1, ITK, TMEM70, CLINT1, PCK2, TSPYL5, APPBP2, PSAT1, KAZN, NANS, CDKN1C, UBE3B, IFRD1, SLC35E3, SIK1, CHAC1, GPN3, DNAJB1,
NEFH, ANOS1, ASS1, OLFM4, PIP4K2C, FAM13B, PHYH, IDI1, CAMK2N1, NID2, BNIP2, MOAP1, GPR137B, SYNDIG1, RNF103, CHMP4A, CKB, PLEKHF2, CCNB2, CCNG2, FBXO11, FOLR1

Gene list: Cisplatin
